Set: AC-29-ZR23_1uM
Species: Homo sapiens
Database: Harmonizome dataset NIBR DRUG-seq U2OS MoA Box Gene Expression Profiles
Description: Dose=1uM, Nicotine, Nicotinic alpha7 Partial Agonists targeting CHRNA3, CHRNB4 (Novartis, 89594)
Link: https://pubchem.ncbi.nlm.nih.gov/compound/89594
Set type: drug perturbation
Association: gene-drug perturbation associations by differential expression of gene following drug perturbation
Measurement: gene expression by RNA-seq

Increased expression (7):
RPL37, FKBP1A, ANAPC11, RPL27A, VIM, SEMA4A, GPX4

Decreased expression (4):
- KCTD10 (potassium channel tetramerization domain containing 10)
- DNAJC5 (DnaJ heat shock protein family (Hsp40) member C5)
- LRPAP1 (LDL receptor related protein associated protein 1)
- ABHD14A (abhydrolase domain containing 14A)
